# CRCGN014_HEPG2_3H:A08

Organism: Homo sapiens
Source: Harmonizome dataset Carcinogenome Chemical Perturbation Carcinogenicity Signatures
Set type: small molecule perturbation
Association: gene-small molecule perturbation associations by differential expression of gene following small molecule perturbation
Measurement: gene expression by L1000 assay

2,4-dichlorophenol 39.8 um perturbation at 3 h in HEPG2 (Carcinogenome)

Increased expression (23):
- CXCL2 (C-X-C motif chemokine ligand 2)
- CLPX (caseinolytic mitochondrial matrix peptidase chaperone subunit X)
- ABCC5 (ATP binding cassette subfamily C member 5)
- ANO1 (anoctamin 1)
- SCCPDH (saccharopine dehydrogenase (putative))
- SFTPB (surfactant protein B)
- FZD7 (frizzled class receptor 7)
- CSK (C-terminal Src kinase)
- TXNL4B (thioredoxin like 4B)
- DYRK3 (dual specificity tyrosine phosphorylation regulated kinase 3)
- PFKL (phosphofructokinase, liver type)
- RPS6KA1 (ribosomal protein S6 kinase A1)
- TIMM17B (translocase of inner mitochondrial membrane 17B)
- PACSIN3 (protein kinase C and casein kinase substrate in neurons 3)
- BLMH (bleomycin hydrolase)
- NUDT9 (nudix hydrolase 9)
- GPATCH8 (G-patch domain containing 8)
- EVL (Enah/Vasp-like)
- PRR15L (proline rich 15 like)
- IKBKE (inhibitor of nuclear factor kappa B kinase subunit epsilon)
- ERO1A (endoplasmic reticulum oxidoreductase 1 alpha)
- TXNRD1 (thioredoxin reductase 1)
- SKIC8 (SKI8 subunit of superkiller complex)

Decreased expression (15):
- OXA1L (OXA1L mitochondrial inner membrane insertase)
- LDHD (lactate dehydrogenase D)
- CNDP2 (carnosine dipeptidase 2)
- TLCD3A (TLC domain containing 3A)
- PCNA (proliferating cell nuclear antigen)
- TCEAL4 (transcription elongation factor A like 4)
- PUF60 (poly(U) binding splicing factor 60)
- EIF5 (eukaryotic translation initiation factor 5)
- ZMIZ1 (zinc finger MIZ-type containing 1)
- RAI14 (retinoic acid induced 14)
- PTPRK (protein tyrosine phosphatase receptor type K)
- RALA (RAS like proto-oncogene A)
- ST6GALNAC2 (ST6 N-acetylgalactosaminide alpha-2,6-sialyltransferase 2)
- MAPK13 (mitogen-activated protein kinase 13)
- RNPS1 (RNA binding protein with serine rich domain 1)
